CRCGN017_MCF10A.TP53.M_24H:C21
Homo sapiens, Harmonizome dataset Carcinogenome Chemical Perturbation Carcinogenicity Signatures

mitoxantrone 1.11 um perturbation at 24 h in MCF10A.TP53.M (Carcinogenome)

Set type: small molecule perturbation
Association: gene-small molecule perturbation associations by differential expression of gene following small molecule perturbation
Measurement: gene expression by L1000 assay

Increased expression (564):
TICAM1, RELB, GNA15, TERF2IP, PDGFA, PMAIP1, MCOLN1, PTGS2, SNIP1, DNAJB2, PAF1, RBKS, DUSP14, STAT1, PLA2G15, SAMD9, ATF5, KLHL21, TRIB1, CHIC2, TBPL1, TXLNA, NGRN, ISG15, RMC1,
OASL, SLC25A4, UBR7, TMEM50A, TIMP2, RNF25, CCNE2, TLR4, ASTE1, ZNF14, ATF3, IGFBP3, MIS12, TRIM21, MEA1, SKIC2, MISP, FOXO4, FHL2, TRNAU1AP, BNIP3, DHX58, IP6K2, CCL3L3, ALAS1,
APOL6, IFI27, IRF7, IFIT3, JOSD1, FURIN, TSPAN6, PSMD2, YIPF1, CDPF1, APOL2, MBD1, GADD45B, MUC1, OAS2, UBE2Q1, LGMN, SLC9A8, IER5, IRF9, UBE2A, PHKG2, CCL23, TMEM59, CSRNP2,
MAPK7, CDKN2AIP, BECN1, SLC25A44, CXADR, LIN37, CEMIP2, GOLT1B, MTCH1, HERC6, MAP6D1, CYP24A1, PSMC3IP, ST6GALNAC2, SPATA2L, FEN1, GATA2, TUBB6, CCNE1, BNIP3L, SDF2, AIRIM, CLDN1, DERL2, IFT25,
HERC5, IRF1, ERCC3, CASP7, IFI6, ALDOC, IFIT2, DDA1, DTL, NPFFR1, SLC6A1, ZNF232, GTF2B, LHB, FASTKD5, CLEC4M, NCSTN, MOCS3, UBE2L6, ARAF, GAA, TNFAIP8L2-SCNM1, CCNJ, CAPN1, IFI44L,
MAMLD1, CNRIP1, H2BC12, RNF103, DNAH17, CANT1, MON1B, OAS1, KCNK1, IFI44, ID2, PDK2, KLK1, DDX60, CCDC92, TRIM45, MAD2L1BP, AUP1, IFIT1, POU4F2, INPP5K, TIMELESS, IL23A, DAZL, GDI1,
ZNF432, TNF, POLR2K, IL22RA1, KDM6B, TOR1B, CASP3, IL36G, LZTS3, SF3B4, IFIH1, FKRP, ETV7, CCDC93, SMG8, HNRNPC, S100A13, RECQL, USP36, SAP30L, ZNF646, F8A2, EOLA1, PPT1, ICAM1,
AP1G1, FMNL1, SETD1A, DEFB126, SHFL, KRT34, TAF11, ASB1, TUFT1, DOHH, ELSPBP1, BTG3, CYP21A2, P4HTM, GPATCH3, CCP110, NDST4, EIF5A2, HTN3, FZD7, KLHL25, PI3, NRBF2, MARCKS, DRC3,
CCL4, GNLY, CRIPT, RCBTB2, ILKAP, STMN1, TLR7, PMP22, LILRB4, MUC13, LCAT, CX3CR1, TNFSF12, DSCC1, CHST5, TEX14, OAS3, KLF10, CHRNA6, RSAD2, TYK2, H2AB2, USB1, FAM53C, ADAP1,
ARID5A, TMEM140, TTI1, RAD51AP1, APOL1, PEPD, DSN1, EGR4, PILRA, DOK2, PADI2, CYP11B2, GUSB, TUBB2A, BCOR, BSDC1, MARCKSL1, E2F8, CHUK, RBM22, RTP4, TUBB4B, MAN2A2, KLHL26, FBXL12,
TOE1, G6PC2, MYL6, ZFP36, IL1B, TKTL1, MAGEA9B, IL2RB, PPME1, SIRT1, CARD9, NDRG1, ZNF79, TOPORS, NPTX1, SMIM10L1, KLF4, SHARPIN, CD37, GNAS, GMPPA, RAB4B, TCHH, GPATCH1, KLF11,
PLAUR, SUPT7L, GALNS, ATG13, ATG2A, RNF186, IL12RB2, COL9A2, SLC38A3, GNG5, PEG10, PPP4R3B, RFC4, APOL3, FAM3A, MX1, PIGT, TRIM62, KIF1A, TCN2, CTDSP1, DECR1, ADGRD2, CCDC71, KRT85,
PDIA2, SLAMF1, PIPOX, RBL1, NPR1, CCL20, HAO2, PINK1, WRNIP1, EIF1B, TUBB2B, YIPF3, PTPRR, ADAM7, THAP10, VCX3A, PCDHGA11, CDKN1B, GPX4, GPR137B, RFWD3, CDC6, HOXD1, ARVCF, AGRP,
TTI2, CCN3, NDUFB4, SLCO3A1, ULBP2, SLC2A6, MAP1LC3B, CHRNA9, CALCOCO1, SERF1A, SSR4, SARAF, CYBRD1, SLBP, MED9, CDC25A, RBM48, SOX4, PRSS22, RUSC2, LSR, GPR153, CCL15, DUSP10, KEAP1,
FARP2, ZNF45, CCR9, ACADS, PRAF2, TNFSF9, ANKRD37, SGCB, CDKN1C, KRT17, PWWP3A, LILRB5, USP18, MYL9, LAMP3, COX8A, CEBPA, TBC1D31, BRME1, ESRP2, HOXB5, NUDT19, ADA2, PICK1, ZNF536,
PROX1, CD4, SLC2A8, MLLT11, SLC35B1, RBP4, CALB1, SERPINE1, CPTP, SUGP1, LMTK1, ZNF222, ZNF180, PLAAT4, CDKN2D, GP9, TPM1, TOMM34, MRM2, ACTL6A, EXO5, MAFB, TNFSF10, OXCT2, ADORA3,
GPR19, VPS33A, GRN, NFKB2, CYP11B1, ADAM8, CTAG2, PDCD1LG2, NAP1L3, BLZF1, CD55, LOC114841035, PGK2, FANCI, FBXO46, RTL8A, STBD1, RAMP1, LY6G5C, CHRNA10, PROZ, FAM110D, CNGA3, PPP1R16B, CRYBB1,
SH2D2A, SLC35G2, SGTA, CMKLR1, EYA2, PIEZO1, DRC9, PARP12, HOXD11, GMEB2, ACHE, TSGA10, ALK, TJAP1, ITPRID2, RING1, CDK2, SNF8, ZCWPW1, NT5M, BGLAP, TOB1, ABHD4, TNFSF12-TNFSF13, DKK2,
CCL5, CDK11A, SSTR3, ENPP4, DUSP8, SMPDL3B, EFNB1, TMSB4Y, PSORS1C1, LMO7, ARMCX6, VCPKMT, RNF11, ADAR, SPINK1, SPINK2, DDB2, SNRNP27, CYB5R3, TMEM106C, ZBP1, C6orf89, SPAG1, CCDC33, TMED1,
SIGLEC1, MOAP1, TLR8, NHLH1, ATRIP, NAPSA, CCN2, DNAI4, SCAMP2, GINS3, OLR1, NACAD, LMNA, ALOX5, PCDHA10, DLX2, RYR1, SLC4A1AP, CYB5B, CHMP1B, RIGI, MAP4K1, BBS4, EIF2AK2, IZUMO4,
TRIM13, CPT2, KBTBD4, MSLN, INAVA, RNF122, LTA, CXXC4, MRPL33, GTF2E1, P4HA2, CYSLTR2, NDUFB7, SRSF11, EXOSC10, TP53BP2, ARHGEF18, STAMBP, BCAS1, STXBP2, CEMIP, MYD88, SAP30BP, SAFB2, IRGQ,
KRT75, FCGR2B, NECTIN3, GAS2, SUCO, TMEM45A, SYNC, PLAC1, EMC6, RNASE12, TMEM184C, YIPF4, MUL1, HTN1, RLN2, ZNF529, FCGR2A, FGF1, RBMY1J, MARCHF2, PNPLA2, SAC3D1, MAF, LRP10, TMUB2,
INKA2, CIC, FASLG, BLCAP, JAM2, BRF2, FUT5, CDC45, ZBTB39, RPF1, TCF15, CLIC5, IL2RG, UBE2D1

Decreased expression (353):
DDIT4, ASCC3, CRTAP, TM9SF3, LBR, MNAT1, BZW2, UBE3C, NCK2, PSRC1, RBM6, ATP6V1D, ECD, INPP4B, EPRS1, B4GAT1, CPNE3, SQOR, IARS1, DNM1L, TAC4, PCBD1, ANKS1A, PGM1, TKT,
GPHN, WAPL, MRPL12, NDUFS4, TEX10, THAP11, MPZL1, CUL1, GTF2E2, DNAJA3, PLK1, DDX54, MMS19, RHOT1, SETD5, BACE2, EXOC2, GPD1L, CLNS1A, TCERG1, MRPS27, CDC20, EIF3E, EIF2B3, ANAPC1,
ITGA10, TSEN2, NARS2, SCARB1, RUVBL1, NUP43, TLK2, NUP37, CCNC, TMEM109, SCMH1, ARFGEF1, EIF2D, TULP4, TSC22D3, SUMF2, MTREX, PRKX, GPSM2, METRN, RBM28, PPA1, G3BP1, CNIH1, PSMG1,
CASK, CD58, DCTD, RAD50, C2CD2, ANXA7, ELP4, LPGAT1, TFB1M, TBC1D1, PUS1, TIMM9, SMARCC1, DNAJC24, IPO7, FAF1, ELOVL6, INTS8, PDS5A, CCNB2, GALNT15, CCT6A, RPIA, PUM2, KANK1,
ZFAND1, NAT10, RAD23B, UIMC1, MRPL42, UFSP2, DLGAP5, NCAPD2, TUBGCP4, APBB2, SLC25A13, NIT2, BLVRA, WDR41, OAT, LPP, LRBA, CAB39, AARS1, PYCR1, NUDT3, RBMX, PIBF1, C1QBP, VRK2,
TBC1D5, UBR5, PROCR, NSD1, MSRA, CLTC, EPHB2, TSKU, KIAA0586, BLMH, SKIC3, MRPL58, ABCE1, GNG12, DERA, SYNE2, NOC3L, HMGN4, DDX50, GOLGA4, AIMP1, SLK, CDK6, MYC, TNKS2,
RAP1GDS1, IDE, SLC35F2, PARN, PUS7, PCOLCE2, ERC1, CDK7, NHP2, PPIP5K2, BRD7, KIF14, DHRS7, RBL2, COMMD10, ZMIZ1, EP400, SCD, CCT4, XPOT, LARS1, NME4, MEMO1, CUTC, TRIB3,
MRPS35, MDN1, ACAP2, HEATR1, PHACTR2, FKBP5, CHD9, MAP7, TRIM27, PCDHB11, CCNB1IP1, FBL, TOP2B, ITGA6, TMEM168, AMDHD2, ATP5PO, LRIG3, TBCA, APIP, PTPN12, PTK2, MED28, JAK1, SMARCD2,
NCOA3, TOMM70, EFR3A, SNUPN, DNAJC15, REV3L, NPM3, DNAJC7, MTDH, PHKB, ARHGAP10, CLOCK, NTHL1, MTFR1, FAM216A, NGLY1, PRKAG2, G6PC3, AP1AR, ENOX1, GAPVD1, DDX46, RMND1, EIF3D, LRPPRC,
EIF4B, PSMD14, CLCC1, PSMA3, SLC25A2, GSTM5, ENOPH1, DNM1, TMED10, SENP6, LMNB1, MAP3K4, DDX10, MGA, CDKN3, DCAF6, CHORDC1, NBAS, AVL9, LYPLA1, IL16, CEP83, SLC37A4, NAA15, SAE1,
SETD3, KYAT1, COX10, YARS1, SPATS2, NEDD4, MAP3K5, MAN2A1, ACOX2, CCSER2, TMEM135, CCNG1, MBNL1, NSMAF, NFKB1, SEC24B, PPARG, AMMECR1, SEPTIN9, DYNC1H1, APEH, GET1, THG1L, PLA2G2A, BARX2,
CSTF3, FPGS, APOLD1, AURKA, APOO, XPO1, EVL, POLR3B, DNAJC13, VWA8, COPS5, TASOR, VDAC1, POT1, FOXO3, TRH, AVEN, ARID4B, PRKDC, MLST8, ABCC4, TBL1XR1, PIK3R1, COASY, CEP290,
LOC124907782, TOP2A, SSBP1, ANO10, GTF3C3, PPP1R12A, AP2B1, GDI2, TCF12, DENND4C, UGP2, ANKRD17, MSN, FER, PTPN11, FMNL3, THYN1, IBTK, NUSAP1, CCDC91, EIF4EBP1, PARP1, FOXF1, FBXL5, SLC6A15,
GIN1, UCK2, CHEK2, MRTFB, PRKAR2A, PFAS, SRPK1, SEPTIN7, PCDHB16, GYG1, SSBP2, HNRNPA3, TMEM243, TRIM44, SPTLC2, TNIK, SLC38A6, HAUS4, BBX, CDK8, HMMR, WDR12, TAOK3, PAM16, ASXL2,
GNPDA1, DSE, PLEKHA5
